Set: Phenacemide-400 mg/kg in CMC-Rat-Kidney-1d
Species: Rattus norvegicus
Database: Enrichr library DrugMatrix
Set type: genes differentially expressed in rat or human cells and tissues after a compound
Resource: https://ntp.niehs.nih.gov/drugmatrix/

Up-regulated or higher (303):
Abcc1, Abi1, Acaa2, Acadvl, Acat1, Acox1, Acsl3, Actr10, Adi1, Adora3, Adtrp, Agxt2, Ahcy, Aifm1, Ak4, Akr7a3, Alpk3, Anp32a, Anpep, Apoo, Arf4, Arl1, Aspa, Asxl1, Atp1b3,
Atp2b1, Atp5mc2, Atp5mf, Atp6v1c1, Baat, Banf1, Bckdhb, Btg2, Bzw1, Ca2, Calb1, Capn15, Cbs, Ccng1, Ccnl1, Cd63, Cd74, Cdc42, Cebpd, Ces1c, Chd1l, Ciapin1, Cisd1, Cisd3, Cldn3,
Clpx, Cltrn, Cnn3, Coa5, Copz1, Cox5a, Cpd, Cpt1a, Crat, Creg1, Crem, Cryab, Csrp1, Cth, Ctsd, Ctsh, Cxcl12, Cyb5b, Cyp2e1, Cyp4a8, Dab2ip, Dao, Dapk1, Dars1, Ddx6,
Decr1, Defb1, Depp1, Dlat, Dlc1, Dmgdh, Dstn, Dus1l, Echs1, Eci3, Egf, Eif4a1, Eif4e, Eif4g2, Eif5, Emc3, Epcam, Eps8, Erp29, Etnk1, Fads1, Fah, Fat1, Fmc1, Fmo3,
Foxa3, Fth1, Furin, G6pc1, Gabarap, Gadd45a, Gclm, Ghdc, Gk, Gldc, Glod5, Glyr1, Grem1, Grn, Gstm1, H1f0, Hadh, Hadhb, Hdip1, Herpud1, HIST1H4B, Hmga2, Hmgb2, Hmgn3, Hnmt,
Hnrnpa1, Hnrnpf, Hp1bp3, Hpn, Hrg, Hsd11b2, Hspe1, Id2, Idh3g, Il33, Immt, Inhbe, Ipmk, Isg20l1, Ivns1abp, Klf9, Klk1b3, Pnp, Kmo, Ldhb, LOC685548, Lrpap1, Lsr, Ltn1, Lypla2,
Maf, Mapt, Mcrip2, Mdh1, Med1, Mgat3, Mgll, Mgp, Mme, Mmp2, Mpst, Mrpl27, Mrps12, Mrps5, Mtarc2, Mtmr2, Napa, Ndrg1, Ndufa10l1, Ndufb10, Ndufv2, Nedd8, Nfe2l2, Nherf1, Nlgn2,
Npm1, Nptxr, Numb, Odc1, Oxr1, P4hb, Pabir1, Pah, Papss1, Pcca, Pck1, Pcna, Pdcd6ip, Pdia3, Pdk2, Pdzk1ip1, Pecr, Per1, Perp, Pgk1, Phb2, Pitpnb, Plat, Plau, Pld2,
Pnrc1, Popdc2, Ppm1b, Ppp1cb, Ppp1cc, Ppp2ca, Ppp2r1b, Ppp4r3a, Prdx1, Prps1, Psmd2, Ptcd3, Puf60, Pxmp4, Rab5if, Rab6a, Rack1, Rarres2, Rb1, Ren, Rfk, Rhcg, Rheb, Rhoa, Rin2,
Rnf10, Rnf181, Rnf5, Rpl10a, Rpl29, Rps11, Rps17, Rps3a, Rps6, Rps8, Rpsa, RT1-Da, RT1-DMb, Sat2, Scn4a, Sdcbp, Sdhd, Selenop, Serpini2, Sert1, Sft2d2, Shisa5, Slc17a5, Slc19a1, Slc22a12,
Slc22a19, Slc25a10, Slc25a25, Slc25a3, Slc27a2, Slc35b4, Slc6a18, Slc7a12, Smagp, Snrpel1, Snw1, Snx3, Spp1, Sptbn1, Src, Srrm2, Srsf5, Stmn1, Stt3b, Stx7, Tacr1, Tcp1, Tfrc, Tmed10, Tmed2,
Tmed7, Tmem205, Tnf, Tpm4, Tpt1, Trak1, Tsc22d1, Tsc22d3, Tspan8, Tubb4b, Txnip, Ugdh, Uqcrh, Uso1, Usp2, Vdac2, Vdac3, Vmp1, Vps25, Vps26a, Vps51, Xpo1, Ybx1, Ywhah, Zc3h15-ps3,
Zfp354a, Zfp36, Zfp638

Down-regulated or lower (297):
Ibsp, Tmem223, Mrps23, Kat2b, Gucy1b2, Bdh2, Gc, Use1, Rps10, Hao2, Sostdc1, Eef1b2, Enpep, Hsbp1, Hmgn1, Sod1, Ncbp1, Sf3b2, Col4a5, Acsm2, Ctsf, Ndufa3, Arid2, Cela1, Cmpk1,
Tff3, Faap24, Slc37a4, Psmb2, Mrfap1, Swi5, Umod, Ndufb11, Ubl3, Glb1, Adss2, Mrps33, Gars1, RGD1564906, Psph, Fbp1, Lamtor2, Retsat, Pkig, Cxcl16, Proc, Pbld1, Exosc5, Tagln2, Bri3,
Zfp36l2, Atp6ap2, Zfp644, Rrp7a, Abhd17c, Rbp1, Mrps7, Vkorc1, Tmem183a, Dcn, Kgd4, Dcxr, Arl2bp, Dynlt3, Osgin1, Tspan3, Macrod1, Sephs2, Sub1, Sephs1, Glul, Psmb7, Ccz1, Sdhb, Map4k3,
Bpnt1, Tceal9, Btbd1, Atp5mc3, LOC302085, Ube2b, Gpx3, Haao, Espn, Vsir, Rpl10, Gp2, Flna, Fam76a, Cycs, Spon1, Rps19, Erlin1, Hspa8, Rnpc3, Oxsr1, Pgcka1, Lyplal1, Mif, Cotl1,
Anapc4, Nat8f3, Nme3, Bsg, Cul3, Rhoc, Mrpl28, Mat2b, Fcf1, Akr1a1, Tmem256, Rps15, Aif1, Dnpep, Aldh6a1, Yipf1, Gstt3, Entpd4, Auh, Tsen34, Rtl8a, Psme4, Dusp7, G3bp2, Tbca,
Acss2, Nap1l4, Tcea3, Krt7, Lamp1, Cope, Gbe1, Sar1b, Psme1, Tnc, Ephx1, Cmc1, Sypl1, Dram2, Grhpr, Smad5, Bkgd, Sfpq, Nrep, Vegfa, Tnfsf12, Acy1, Psme2, Sult1c2a, Serping1,
Lyz2, Pcbp1, Slco1a1, Cops9, Itm2c, Chmp5, Ephx2, LOC690109, Fmo1, Folr1, Cggbp1, Scnm1, Fxyd2, Cox14, Kifc1, Psat1, Cndp1, Taldo1, Kiaa1191, Plac8, Ufsp2, Cdh1, Cmbl, Slc22a1, Msrb1,
Trap1, Fuca1, Upb1, Tns1, Cib1, Txndc15, Kti12, Ndufb8, Uqcrc2, Cryz, Ammecr1l, Mcee, LOC100910973, Igfbp5, Trappc6a, Cmtr1, Tnip1, Prph, Gsta3, Skap2, Degs1, Cox7b, Pttg1ip, Zfp36l1, Comt,
Ndufb5, Prkar2a, Dpp7, Parp16, Lsm14a, Cltc, Ggh, Wbp2, Galnt11, Uap1l1, Micos10, Hspa5, Gstp1, Ak3, Hexa, Hprt1, Kctd6, Scoc, Guk1, Calml4, Atp6v0b, Nr0b2, Nit2, Myh9, Slc3a1,
Plpbp, Pts, Gclc, Spp2, Ltbp4, G0s2, Sumo3, Cdc50a, Tbc1d14, Psma4, Psmb3, Tyrobp, Clp1, Nit1, Abhd14a, Tmem14c, S100a4, C18h18orf32, Vps29, Ddx54, Mtx2, Dis3l, Ctsl, Fbxo9, Apoe,
Lrp2, Tomm22, Slc6a8, Mgst1, Marcks, Arpin, PTHR1, Gamt, Tmem147, Pacc1, Slc35b3, Ndufs2, Rab29, Mrpl15, Cpeb4, Esd, Pyroxd2, Tceal8, Galm, Akr1b1, Ckap5, Ppp1r18, Manf, Slc22a2, Zfyve21,
Ehd1, C13h1orf115, Dio1, Crtap, Gpm6a, Atp5mc1, Gpatch8, Rps20, Cstb, Khk, Mgat4b, Churc1, Iah1, Atp1b1, Tmlhe, Babam2, Marchf6, Nedd4, Rpl23, Mpc1, Gatm, Septin4
